Organism: Homo sapiens
Source: Harmonizome dataset LINCS L1000 CMAP CRISPR Knockout Consensus Signatures
Set type: gene perturbation
Association: gene-gene associations by differential expression of gene A following perturbation of gene B
Measurement: gene expression by L1000 assay

Increased expression (248):
DYNLL1 GNAS DHRS2 NEAT1 SPINK1 MT1E TM4SF1 MAGEA3 ADI1 IL13RA2 CXCL14 KRT7 ABAT GOLGA8A FOLR1 SCG5 SLIT2 CDH2 CADM1 ADIRF LIMCH1 TENT5A ASS1 CHP1 MEN1
GOLGA8H PDZD2 PTN AIM2 EMP1 PPL MGP TIMP3 ABCC3 MAF LOC283683 RBMS1 TOX AKAP12 IGFBP6 MXRA5 RAPGEF5 KIF1A NFIB IFI27 MT1M PIEZO2 ADGRF5 POLDIP2 SLC38A1
HEATR1 NEFM RRAGC PDGFRA LOXL1 NDUFV1 EMP2 RPS6KA2 ZBTB16 IFI44L HOXC6 NPIPA1 FABP1 BEX1 TIAM1 SGCE SNAP25 PHKG2 PEG10 CDKN2A MET PKD1P1 MAGEA12 TPBG COL6A3
RNF128 ZEB2 MGLL NPY1R ATP8A1 P3H2 MT1X ITGBL1 TGFBR3 NPTX2 C1S SPOCK1 CD320 NR2F1 MT1H DNAJC6 HMGCS1 RBM34 MT2A BGN WASF3 DDAH1 F13A1 NRCAM SPEN
NOTCH2NLA ASNS EHD3 BIK PAPSS2 TIMP1 CCL21 TPSAB1 CCNA2 SYT1 CCDC86 ALB CCN3 PCDH9 SLC75A1 TAC1 TRIO PLCE1 ENPP2 GAREM1 PRRC2C SLC12A2 EXT1 AOX1 HSD17B2
GNA11 C1R ACTN4 ANKRD11 NCOR2 IFI44 CORO1B INPP4B BHLHE41 PMP22 DROSHA TARP GPNMB GABRE AHR MAGEA1 BHMT2 ANK2 MAB21L2 ADGRG2 CLIC5 MOK PMEPA1 MT1HL1 COL1A1
NFASC COL14A1 APOA1 SRRM2 RHOBTB3 PLXNA1 FOXO4 NDRG1 RELB PNMA8A PTGER4 CCL19 COL4A3 GNL2 MSLN MICALL2 MFAP4 GPC3 HERC2 MAB21L1 MEOX1 TWIST1 MT1G CHKA SH3BGRL3
ALOX15B PITX3 MAOB PRSS8 HOXB6 GPX7 EPS8 TGFBI ETS2 HGF CLTB FOXD1 CHGB CACNA1D DUSP7 MEG3 NMNAT2 SFTPB TMEM100 GATA2 MCOLN1 MAST4 S100A6 PLK2 ADAMTS1
PGGHG TMEM176B SNRNP70 MMP3 CLDN5 PDLIM4 C1QB MAP1B TXLNA STMN2 MT1F DNAJC2 FUT8 ADAR GUSBP3 RGS4 RNPS1 SERPIND1 INTS3 IGSF3 ARHGEF18 BRD4 DDR2 FKBP11 NTRK2
IGFBP5 IRS2 TNS3 NOP14 IL6 SYBU DKK1 TENM3 LAMA2 OSBPL10 S100A11 ACADVL LTBP2 TBC1D9B FADS3 BMP2 CLU NID1 S100A10 ITGB4 SMARCC2 UBA7 COL9A3

Decreased expression (250):
STK10, LTF, PCNA, MB, CNPY3, NFKBIE, STEAP1, MSMB, MARCKS, CDH1, DAXX, RGCC, SCGB2A1, RGS10, YME1L1, RPS5, ADM, GALNT3, CSTA, ITGA6, CA12, PRR7, ALDH1A1, LPAR6, DYNLT1,
IMPA2, SLC4A1, SLC22A4, FGR, NQO1, HCP5, LYZ, IDH2, SLC44A4, TMEM14B, GRB14, COPS4, IL1RN, AQP9, TRIM13, AHSP, WFDC2, SLAMF7, IKZF1, ARMCX2, VEGFA, SCGB1A1, DLEU1, CD48, MUC5AC,
FBXO28, UBE2E3, COG2, LSM1, S100A9, RCN2, SAR1B, SRC, MAP2K6, LYPLA1, UGP2, ARL3, H2AC25, MYL12A, ARFIP1, KRCC1, CIAO3, MBOAT7, POLB, PPP3CB, PECR, DLGAP5, HMBS, PYCARD, IKBKE,
FCN1, TNNT1, GYPC, ARG1, RDH11, CCL5, NQO2, AMPD1, SRGN, ADAM9, CYP1B1, TMEM168, RBM38, TADA2A, FBXO3, PAK1, POLE2, CASP10, GDI2, SPTSSA, COMMD10, S100A8, TBL1XR1, SNHG32, SLC2A4RG,
PEX6, HSPA6, MMP12, MREG, CD300A, SCGB1D2, PRG2, SNX5, MFN1, UPK1B, SELENBP1, RDX, FABP7, HAT1, PYGM, PITX1, EAPP, LAPTM4B, TMEM38B, LST1, GSTO1, TXNDC9, NKX3-1, MMP9, H2AC6,
ORC4, NUP37, TBC1D9, POLE3, CLEC5A, ASB13, SERPINB3, XPO7, CHST15, TDP2, PEX2, PLK1, CA14, CAPG, CD36, CST7, ALAS2, KRT15, TARBP1, PRPF4, CDKN1B, PSRC1, NGRN, SRP9, SELENOW,
CCNG1, PRCP, CNIH1, CAPZA2, SPA17, ADGRG6, CD1B, SNRPB, LCN2, BPHL, RASGRP1, CLNS1A, OLFM1, CRLF1, HSDL2, FCER1G, HCRT, ESR1, CA2, CRNKL1, CPOX, CTSS, CENPE, ARNT2, CD8A,
IFT46, RAD54B, GZMA, ELOVL5, NDUFB5, TDP1, ABCG2, DYSF, SLC25A12, IRF6, DYNLT3, TMEM231, ALG6, MYH2, SLN, PSMB9, MRPL19, RBM3, AKTIP, ARHGAP26, CYP2A6, TSPAN1, RETN, IFITM1, MYCL,
AKR1C3, EHF, ST6GAL1, ACAP2, PLPBP, TIA1, ANO10, C1orf54, NDUFB6, CETN2, EMC2, RPIA, SIRT3, CLDN8, EIF2AK3, RPL10A, LRIF1, ASH2L, SVIL, PLAAT4, ARL1, HLA-F, CYBB, UFSP2, LYN,
SRR, TUBB2A, NFU1, OPA1, AZIN1, EPCAM, FBXL5, CD2, CYTL1, FGGY, RNF11, SNX6, USP10, GJA1, POMZP3, FAM234B, TNFAIP6, MYL1, HILPDA, PDLIM3, ATP2A1, ZBTB18, CSRP3, FGL2, TXNIP

Gene list: TNFRSF10B
tumor necrosis factor receptor superfamily, member 10b. The protein encoded by this gene is a member of the TNF-receptor superfamily, and contains an intracellular death domain. This receptor can be activated by tumor necrosis factor-related apoptosis inducing ligand (TNFSF10/TRAIL/APO-2L), and transduces an apoptosis signal. Studies with FADD-deficient mice suggested that FADD, a death domain containing adaptor protein, is required for the apoptosis mediated by this protein. Two transcript variants encoding different isoforms and one non-coding transcript have been found for this gene. [provided by RefSeq, Mar 2009] (NCBI Entrez Gene Database, 8795)
Link: https://ncbi.nlm.nih.gov/gene/8795
